Gene list: CPC001 HCC515 6H-strophanthidin-10.0
Species: Homo sapiens
Database: Enrichr library LINCS L1000 Chem Pert
Set type: genes differentially expressed after treatment with a drug or compound
Resource: https://clue.io/

Up-regulated or higher (56):
DIPK1A, RNPS1, AMDHD2, GPC1, KIFBP, RAD50, VWA7, REG1CP, CBX3, ATP1B2, NRP2, ELF5, TLR5, CEP76, ASRGL1, H2BC4, HTR2C, TLE6, CAPN10, EI24, CD44, GABRA3, MAPKBP1, HTR3A, MBNL1,
CCND2, VAPB, MTHFD2, UTP14A, PPP2R5D, FOXF1, PKP3, HDGFL3, MDN1, INKA2, CACNG4, ZW10, GRK6, ZKSCAN5, TRAPPC11, GPR107, PSMD10, PHKB, FAM234B, CLDN7, PNP, CCL25, HSPA1L, CTRB2, TAF1A,
BCR, TAF4, POLR2K, ELAC2, CYP51A1, CEP104

Down-regulated or lower (71):
- DSP (desmoplakin)
- DHX9 (DExH-box helicase 9)
- RASA1 (RAS p21 protein activator 1)
- ELK4 (ETS transcription factor ELK4)
- CACNB1 (calcium voltage-gated channel auxiliary subunit beta 1)
- ADD3 (adducin 3)
- ALDOA (aldolase, fructose-bisphosphate A)
- DCAF6 (DDB1 and CUL4 associated factor 6)
- DHRS9 (dehydrogenase/reductase 9)
- UTP25 (UTP25 small subunit processome component)
- TATDN2 (TatD DNase domain containing 2)
- EML3 (EMAP like 3)
- NHLRC2 (NHL repeat containing 2)
- ACTL7A (actin like 7A)
- ADAR (adenosine deaminase RNA specific)
- ATF4 (activating transcription factor 4)
- DHRS2 (dehydrogenase/reductase 2)
- FAM53B (family with sequence similarity 53 member B)
- IL17RC (interleukin 17 receptor C)
- GABRR2 (gamma-aminobutyric acid type A receptor subunit rho2)
- ABCB6 (ATP binding cassette subfamily B member 6 (LAN blood group))
- ADIPOR2 (adiponectin receptor 2)
- RETREG2 (reticulophagy regulator family member 2)
- HUS1 (HUS1 checkpoint clamp component)
- COPS8 (COP9 signalosome subunit 8)
- SMNDC1 (survival motor neuron domain containing 1)
- KCND3 (potassium voltage-gated channel subfamily D member 3)
- ANK2 (ankyrin 2)
- DICER1 (dicer 1, ribonuclease III)
- CCL22 (C-C motif chemokine ligand 22)
- FAM120A (family with sequence similarity 120 member A)
- HOXB8 (homeobox B8)
- APRT (adenine phosphoribosyltransferase)
- PUS7L (pseudouridine synthase 7 like)
- B3GALT1 (beta-1,3-galactosyltransferase 1)
- ARHGEF18 (Rho/Rac guanine nucleotide exchange factor 18)
- ASMT (acetylserotonin O-methyltransferase)
- ADAMTS9 (ADAM metallopeptidase with thrombospondin type 1 motif 9)
- CEBPE (CCAAT enhancer binding protein epsilon)
- HFE (homeostatic iron regulator)
- GFPT1 (glutamine--fructose-6-phosphate transaminase 1)
- GAR1 (GAR1 ribonucleoprotein)
- TP53BP1 (tumor protein p53 binding protein 1)
- HUNK (hormonally up-regulated Neu-associated kinase)
- CHRNA5 (cholinergic receptor nicotinic alpha 5 subunit)
- DSG2 (desmoglein 2)
- PRKCI (protein kinase C iota)
- BAD (BCL2 associated agonist of cell death)
- CALM1 (calmodulin 1)
- LYRM1 (LYR motif containing 1)
- ALDH9A1 (aldehyde dehydrogenase 9 family member A1)
- ANO10 (anoctamin 10)
- H2BC8 (H2B clustered histone 8)
- ETF1 (eukaryotic translation termination factor 1)
- ATF7IP (activating transcription factor 7 interacting protein)
- LINC00652 (long independently transcribed non-coding RNA 652)
- CASP10 (caspase 10)
- CLEC1B (C-type lectin domain family 1 member B)
- CALHM2 (calcium homeostasis modulator family member 2)
- MISP (mitotic spindle positioning)
- INPP5D (inositol polyphosphate-5-phosphatase D)
- SCRN1 (secernin 1)
- ARHGAP35 (Rho GTPase activating protein 35)
- DMAC2 (distal membrane arm assembly component 2)
- ADAMTS7 (ADAM metallopeptidase with thrombospondin type 1 motif 7)
- PLSCR1 (phospholipid scramblase 1)
- CALU (calumenin)
- TADA3 (transcriptional adaptor 3)
- NRG1 (neuregulin 1)
- TMCO1 (transmembrane and coiled-coil domains 1)
- MELK (maternal embryonic leucine zipper kinase)
